# ZNF816

Organism: Homo sapiens
Source: CM4AI KOLF21J CRISPRi Gene Perturbation Atlas, Harmonizome

Up-regulated genes (245):
SHISA8, NCF1, ADGRA1, HPGD, C1QL2, ANTXR1, TUBA3E, CHD7, MFAP5, BACE1, HRG, MAGED2, HLA-DPA1, CYLC1, EPM2A, WNT16, PCDHGA12, C8orf89, ITK, CLIP4, CHRFAM7A, IRF8, HUS1B, DUXB, ALDH1A2,
TK1, MRPL19, SLC26A4, CACNA1D, COXFA4L3, NPNT, TENT5D, LTBP3, CHST1, NXPH4, PRSS51, PLB1, TBATA, OR52N5, DEMA1, ING3, SLC41A2, IL31RA, TEX12, LOC122526780, CFHR3, C2CD4A, C16orf78, FGF7, LSR,
INHBB, HTR4, LY6G6C, SSTR5, CALR, OOSP1, MEIOC, SERPINB2, HAO2, BCO1, HMOX1, ALDH1A3, SPRED1, SFRP2, BDKRB1, ASIC3, MUCL3, KCNS1, VWA7, CCDC87, SPATS1, RPL3L, BIRC3, RERGL, POU2F2,
KCNK9, TMPRSS11F, IGSF6, OR10G3, CD8B2, PCP4L1, SMIM11, EMP1, SULT2A1, PNOC, TENM2, EVI2A, VWA3B, DEFB131B, KLRK1, OR1L8, VMO1, REG1A, R3HDML, ACSBG2, DHRS9, CDCP2, KCNRG, HSF2BP, SCG2,
NUF2, KLK6, EDEM3, RNF133, C8orf48, BMPR1B, OR2L3, ATP2B3, BLOC1S6, S100Z, UBXN10, ARSF, CD6, HBB, OR4D9, VSTM5, NR1H4, RREB1, KCNJ3, CLIC5, APOA5, FGF4, ANKHD1, AMER3, MRC1,
IL17B, ART4, HSPH1, DNAJC21, GJB3, TPH1, OR1B1, CXCL2, ATP5PF, ZAR1L, KCTD13, PDCD7, SCGB1A1, TMEM86A, GPR12, GCM2, ADGRE3, FBXW10B, ASCL3, SLC6A2, OCM, PTS, SH3GL2, ALDH8A1, KAZALD1,
NT5C1B, CDK3, RAD9A, GSTT2B, TNFRSF14, CEL, CCL19, BHMT2, CNOT11, KCNT1, POLR2J2, SEC14L2, SPATA9, CCDC17, CYP17A1, GPR55, STX11, FYB1, SKOR2, ZDHHC8, PNKP, PABPN1L, GSC, GPR150, ANKRD63,
MILR1, TCAP, OR13D1, HTR6, EHBP1L1, GLIPR1L1, GNRHR, CLEC2D, CIAO1, HAMP, TSSK6, ZNF611, IL11RA, DRD5, KCNE1, ACR, CD300LF, PEAK3, RNASEL, RAET1E, ALG9, PGBDF, ZNF385B, HMX3, GATA6,
ATF5, GDF10, HSD17B13, LBX2, EQTN, OR56A3, ADAMDEC1, HSPA4, GTF3C1, CHST4, DNAI2, INHBC, ITGB2, SCN2B, C7, HERC3, DHDDS, ADPRH, SEZ6L, SLC7A4, COL11A2, CAMKV, CENPH, ZC3H11C, COX7A1,
FBXW2, TREML1, RAB30, BPIFB3, OPN1LW, GALR2, YRDC, BHLHA15, CYP19A1, ZAP70, PCDHGB1, TTC23L, DPPA3, NPEPPS, BMP8B, OR9H1, LAMP3, TMEM212, GPR52, ACOX2
